Organism: Homo sapiens
Source: Enrichr library LINCS L1000 Chem Pert
Set type: genes differentially expressed after treatment with a drug or compound
Resource: https://clue.io/

Up-regulated or higher (26):
BTF3P11 PAK4 CYP4B1 CYP39A1 MTMR7 CAST COG7 TMCO1 CEP164 DENND3 AKT1 NUBP2 AAGAB CDKN2D CASP6 PPP2R5D GYS1 STX16 CCDC144A ARF6 PLS1 SMARCA4 DEFB1 ATG9A CCHCR1
MEIS3P1

Down-regulated or lower (13):
- ARHGAP35 (Rho GTPase activating protein 35)
- BAHCC1 (BAH domain and coiled-coil containing 1)
- BCL10 (BCL10 immune signaling adaptor)
- CCP110 (centriolar coiled-coil protein 110)
- HNRNPH3 (heterogeneous nuclear ribonucleoprotein H3)
- HSPG2 (heparan sulfate proteoglycan 2)
- MCFD2 (multiple coagulation factor deficiency 2, ER cargo receptor complex subunit)
- MRPL24 (mitochondrial ribosomal protein L24)
- NPAS1 (neuronal PAS domain protein 1)
- NTRK2 (neurotrophic receptor tyrosine kinase 2)
- OLFML2B (olfactomedin like 2B)
- OR2W1 (olfactory receptor family 2 subfamily W member 1)
- RADX (RPA1 related single stranded DNA binding protein, X-linked)

Set: CPC019 VCAP 24H-BRD-K57732441-10.0
